Set: R-Loop Xrn2 Hybrid Resolution GSE155865 2
Species: Homo sapiens
Database: Enrichr library RNAseq Automatic GEO Signatures Human
Study: GSE155865
Set type: genes differentially expressed between conditions of a GEO RNA-seq study

Up-regulated or higher (250):
ABCA17P, ABCA7, ACBD7, ADAM10, ADAM32, ADAMTSL1, AGT, ALCAM, AMN1, ANKH, ANKRD1, ANKRD10, ANTXR2, AP000769.1, APOLD1, ARL6IP1, ARRDC3, ATG16L2, ATOSA, ATP2B1, ATP6AP1, ATP6V0B, ATP8B3, ATP9A, B4GAT1,
BAHCC1, BIRC3, BUB1, C4A, C4orf46, CADM1, CBFB, CBX7, CCDC78, CCL26, CCN3, CCND2, CD276, CD70, CDC42SE2, CDKN1A, CDKN1B, CEP20, CEP295NL, CEP70, CFD, CFI, CHST12, CIT, CKB,
CLCN4, CLDN12, CNNM2, CNTNAP1, COQ7, COQ8A, CPEB4, CRACD, CREBL2, CRELD1, CRY1, CRY2, CRYBG1, CSRP3, CTSF, CXADR, CXXC4, CYRIA, DBP, DCP2, DDIT3, DEPP1, DHRS3, DNM3, EDEM1,
EEIG2, EFR3A, EIF2AK1, EIF5A2, ELOVL6, EME2, ENO2, ETV1, EXPH5, F2R, FAM234B, FAR2P1, FAR2P4, FLCN, FNIP1, FNIP2, FRAT2, GADD45A, GAS2L3, GDF11, GDF15, GEM, GPC2, GPER1, GPNMB,
GPR137B, GPSM2, GPX4, H3-3B, HAGHL, HBP1, HDAC9, HMGCR, HMGCS2, HMOX1, HSP90B1, IFIT1, IFIT2, IFIT3, IFNGR2, IFT38, IGF2R, IL1RAP, INSIG1, JAG2, KCNA1, KCNK3, KIF20A, KIFC2, KLF9,
KLHL41, KMT5A, LAMB3, LAPTM4B, LEPR, LIFR, LMNB1, LMO7, LNPEP, LPCAT1, LUM, LZTFL1, MACROH2A1, MAN1A1, MAN2A2, MAP2, MARCHF9, MARCO, MED15P7, MED15P9, MET, MINPP1, MLX, MMP13, MOXD1,
MTURN, MYH14, MYH15, MYO15B, MYOF, NAGLU, NCAM1, NCEH1, NEK2, NEMP1, NFE2L3, NFKBIA, NIPAL1, NLGN1, NPTN, NR4A1, NREP, NTM, OSTM1, OTUD1, PARD6B, PARVG, PDK4, PDP1, PER3,
PGAP6, PI4KA, PIK3IP1, PIK3R3, PIM3, PLK3, POTEE, POTEH, PPARA, PPM1H, PRKG1, PTBP2, PTP4A1, PTP4A3, PTPRG, PTPRR, PTX3, PURB, RENBP, RNF145, RNF157, RNF5, RNFT2, RORA, RRM2B,
SBNO1, SCEL, SCN9A, SEC61A2, SERINC3, SESN3, SF3B5, SHOC1, SIX2, SLC12A8, SLC25A45, SLC43A2, SMAD3, SMPD4P1, SPAG5, STAG3L5P, STING1, STOM, SUN1, SVIL, SYNE1, SYNE2, SYT12, SYTL5, TAF4B,
TAP1, TBC1D9, TCTN2, TERF2IP, TGFBR1, TJP2, TMT1A, TNFAIP2, TNFAIP3, TNFRSF10B, TOB1, TP53INP1, TRIB2, TRIM2, TRIM6, TSPYL1, TSPYL2, UBALD2, UBBP4, UBE2S, UGCG, USP16, WSB2, ZNF778, ZSCAN31

Down-regulated or lower (250):
AARS1 AASS ACKR3 ACTG1 ACTR3 ADAM15 ADSS2 AKAP12 AMIGO2 ANKIB1 ANKRD27 ANXA11 AOX1 AP1M2 AP2S1 AP3M1 ARHGAP29 ARHGEF40 ARMCX2 ARPIN ARSI ATP6V0E1 BEX1 BPIFB4 C18orf32
CA12 CADM3 CALD1 CALR CAP1 CAPNS1 CAV1 CBX1 CBX2 CD151 CDCA7L CDH11 CDK6 CLPTM1L CNDP2 COL11A1 COL3A1 COL4A1 COL6A3 COL8A1 COPS7A COX7A2L CPA4 CPNE3 CPSF3
CSRP1 CTDSP1 CTDSP2 CTDSPL CTIF CTNND1 CTSB CXCL14 CYP24A1 CYTL1 DBN1 DDAH1 DFFA DGCR2 DHRS2 DIO2 DOCK10 DPH2 DPY30 DPYSL3 DUSP1 EDN1 EDN2 EI24 EIF3B
EIF6 EMC10 ERI3 ERLIN1 EVA1A EXOC3L2 FAM171A1 FAM234A FBN1 FLRT2 FN1 FRMD6 FURIN G3BP1 GABARAPL1 GABRA5 GALNT10 GALNT16 GALNT7 GINM1 GLIPR1 GLO1 GPR176 GPT2 GUCD1
GXYLT1 HMG20B ICMT ID1 ID3 IFRD2 IGFBP5 IGFBP7 IL11 ILK IMPDH2 IQGAP1 ITGA3 ITGA5 ITGB1 JADE2 JPT2 KIF2A KIF5C KPNB1 KRT17 KRT75 KRT81 LAMA4 LARS2
LBH LCP1 LCTL LDLRAD4 LIF LIMCH1 LIMK1 LITAF LOXL3 LPCAT3 LPP LRP6 LTBP2 LY6E MAF1 MAGED2 MAN2A1 MAP3K3 MAPKAP1 METAP2 MMP2 MMP3 MRC2 MRPS24 MSH6
MSN MTMR4 MTRR MYL6B MYL9 NAXE NME4 NNT NOX4 NPPB NRAS NRBP1 NRG1 NRP1 NSMAF PAPSS2 PDAP1 PDE1C PDE4B PDGFRB PES1 PFKP PHACTR2 PHGDH PKP2
PLK2 PLOD3 PLXDC2 POLR3G PPIF PPM1F PRMT5 PTP4A2 PTPMT1 PWP1 PYGL QSOX1 RAB11FIP5 RAB2A RAB34 RAB8B RARG RASSF8 RBMS1 RCN2 RHOBTB1 RNF41 RNH1 RPL10 RPL22L1
RPS10 SBDS SEMA3C SEPTIN2 SERPINE1 SGPL1 SH3BP5 SLC25A1 SLC44A1 SLC7A5 SOCS6 SPIN1 ST6GALNAC4 STK40 SUSD5 SYNGR2 SYP TACC1 TADA3 TAGLN TAOK1 TARS1 TBC1D2B TCF3 TCF4
TGFBR2 THBS1 TIMP3 TMEM230 TMSB10 TNS3 TPM1 TPM4 TRAM1 TTYH1 TUBA1A TUBB6 UBFD1 UHMK1 VAMP3 VAT1 VAT1L VCL VDAC1 VKORC1 VPS35 WASF2 WIPI2 XPO6 XYLT2
